Set: BRD-K26376097
Species: Homo sapiens
Database: Harmonizome dataset LINCS L1000 CMAP Chemical Perturbation Consensus Signatures
Set type: small molecule perturbation
Association: gene-small molecule associations by differential expression of gene following small molecule perturbation
Measurement: gene expression by L1000 assay

Increased expression (233):
ZNF395 RBM4B SLC6A2 VANGL1 TBC1D2B BUB1 NSUN6 C2orf68 LOC730101 GPNMB MBD1 FGB OSBPL1A ASPM GGNBP2 HTRA1 CCNB1 PPFIA1 STAU2 PER3 ANO1 PDZD8 IRF9 TCEA1 PPFIBP2
ARHGAP5 FGA STARD7 LMBRD1 CKS2 TRAK1 SELENOP PNN PROS1 CRKL OR7A5 RBM39 ENPP4 ZNF273 ZNF778 RMC1 F3 TFCP2L1 HELZ VPS72 HDAC6 TASOR2 IKBKB ELF1 WAC
TSC1 WDR59 SLCO2B1 THBS2 PJA2 CDH11 DYNC2LI1 ZNF24 ERCC3 GOLPH3L NIPBL PCYOX1 SNX1 RNF139 RPL17 TENT4A DIP2C ASNSD1 FRYL RANBP9 RBM5 KPNA2 SHOC2 IGBP1 SERPINF1
RUFY3 PPWD1 PURA CA8 ADH1B ATP2A3 MAIP1 SS18 CENPF PRRX1 TULP4 USP47 PIKFYVE C2 RREB1 ZBTB35 ASH1L LIPT1 SFRP4 PLEKHF2 SCGB2A1 NIF3L1 BORA TBC1D8B DCP1A
TPX2 TTI2 TRIM13 PUM1 NCOA3 GORASP2 KIFBP RNF44 NSD3 IL13RA1 SYBU TDRD7 SETD5 TERF2 ZBTB16 MCF2L MARCHF7 XIAP DDR2 PRSS16 AQP1 PROSER1 BMI1 PRRC1 PRDM4
ANKRA2 NUP153 ABHD5 PHLPP1 DENND1B ZBTB1 ECM2 PRPSAP1 SETX RPL19 SPTBN1 DCPH1 MAML1 FAF2 PCBP1 CAB39 FGG RNF130 DBF4B CPEB1 TRIM21 YWHAH MYLIP ANKHD1 TP53BP2
ETNPPL ALDH18A1 MYB DNAI1 AKAP9 PHLPP2 NTRK2 SLC1A3 DIAPH2 UBR5 SPARCL1 MKI67 CDCA8 GARRE1 CEP350 PAXBP1 STX16 SLC39A6 GAB1 TMBIM1 MTFR1 SAP30 FAM168B RANBP2 ZC3H11A
MSH6 ARNT PCK2 NCOA6 CDCA3 WEE1 PCF11 FMO2 NKTR TACC2 CAPN7 RNF138 SLC27A2 LUM EMP2 FADD HMGCR HNRNPA3 BAHCC1 LOX STAM2 SLC2A10 CDK5RAP2 MED17 ACSM5
BLTP1 IQCK NHERF1 WBP1L TIAL1 PATZ1 ADNP2 ABCA1 FMO3 ASXL2 RAB3GAP2 MTUS2 SPATA7 ABI3BP RPL7A RAPGEF2 RNF103 SLC38A2 LHFPL2 UNC13B KIF11 AGR2 FMO5 AIP FUBP1
CDC14B ZCCHC2 KCNK1 NFASC EIF1B SNX7 NSA2 DCLRE1A

Decreased expression (347):
LMAN1L, FEZ1, EML3, FBXW10B, CRYBB3, TIMM22, COTL1, OR7C1, RDH8, PFKFB4, ASCC3, DNPH1, PDX1, SLC49A3, OPRD1, PTGER1, NFKB2, KCNA4, KLK2, ARPC1B, HIF1A, IL1B, DIO3, AOC4P, APRT,
CHRNE, SSX7, OR2J2, TGM2, TAX1BP3, PRR34, SMTN, ESR2, FIS1, SRCAP, CLDN16, RAMP2, ROBO4, KLK3, PPIE, NPPA, GUCA1A, SPATA31F2P, GDF2, FSTL4, GALE, TRIM46, HKDC1, AMELY, MRPL24,
SGCA, HTR5A, ALG12, PCDHB1, KSR1, POMGNT1, OR12D2, NMRK2, GRIK4, YWHAH-AS1, DCTD, POPDC2, ACP3, EFCAB6, PPP1R17, PRLH, MEPE, PCDHA5, NKX2-5, FGF22, HPCAL4, TMEM158, PSEN2, PPDPF, ZNF639,
AGRN, HTR1D, TMEM132A, SH3GLB2, SIRAL2, RSPH6A, BCL2L1, RRAS, ATAD3A, EMC1, ALG3, MVD, HIVEP3, KLRF1, BCAT2, UTS2, NADK, GPR32, RNF185, DES, CSNK1G2, HYDIN, GFOD3P, UPK3B, LDOC1,
ERVMER34-1, CCDC106, ACTL7B, NTN3, AURKAIP1, SCNN1D, TRPV5, PDLIM2, LY6G6C, DEGS1, CATSPERZ, LSR, ITGB1BP2, KRT81, QTRT1, OGFOD3, FOXN1, DVL1, PLXND1, CAMK1, SLC22A6, SCARB1, CHODL, NT5DC2, OXCT2,
COL18A1, OTOR, TNFRSF12A, FAM131B, CXCL5, PRND, PXN, TPM2, TRPV6, GRAP, FAM76A, CD1E, NCR1, CD7, PHB1, VARS1, SLC2A4RG, HOXC13, CCDC33, EYA4, GDNF, SLC16A3, FOXE3, MAGEC2, U2AF2,
ALDH4A1, LOC283683, MORC1, GDAP1L1, KLHL1, SLC39A1, LAMA1, CD151, CD160, PRPS1L1, BRD7P3, IL11, RRP15, ITGAL, CXCR1, LYZL6, MATN4, PROCR, VWA7, PTPN11, C5AR2, TJAP1, CCDC134, ADAMTS13, RHBDD3,
ERI3, DRG2, TRMU, BMAL1, SEPTIN9, LUZP2, MOS, ANXA5, TDRKH, DRAP1, CACNA1S, COL4A6, ZNF771, METTL16, CLDN6, SLC25A30, ADAM15, FNDC8, EGFL7, CCT8L2, ARAP3, CPNE7, SLC22A14, GPR50, ADGRV1,
CCL25, PANK4, PLEK2, ACVRL1, BLVRA, OR2B6, POM121L2, CPA4, PPY2P, KANSL3, DNAJC11, LIMS2, ZAP70, HYAL2, SLC6A12, FBXO24, P2RX2, LBX1, NPM3, COL4A2, PROP1, MECR, NDUFS6, ADGRE5, DRD2,
LAMA5, RPRM, ZBED2, G6PC3, PRMT1, EXOSC1, PCDHB3, MASP1, GVINP1, ELOVL6, VEGFB, TSKS, RAB40AL, MED31, RFPL2, SLC7A10, SLC13A2, DDX51, CDKL5, SRY, ABCC10, ZIC4, CRYGD, USP19, IDUA,
TAF6L, EPM2A, ADGRB2, PCDHA10, GABRR2, HRC, SORBS3, VSX1, BCL7C, THADA, ACTN2, GNRH2, GJD2, MMP17, DNAJC4, HEXA-AS1, PARVB, H2BC12, KCNK13, TMC7, SRM, SLC66A1, SLC11A2, IVD, KIR3DL3,
ZNF783, MYL5, PMEPA1, SPAM1, PFAS, SDF4, PRDM5, R3HDM4, NPAS1, LOC100130331, SLC5A7, LRAT, TSPAN4, PTPRS, ITGA7, FKBP2, AKT3, TRIM17, GIPC1, PLPPR2, SSX3, FFAR3, STYXL1, SLC12A1, PHLDA3,
SH3TC1, SNAPC2, TBX4, IL4, DGKE, GDF11, SH3BP2, FXYD2, HYI, STK32B, TNFRSF21, INO80D, COPS6, POLR2F, PKDREJ, NCAPH2, OGDH, OR2F1, PEX10, MYOD1, TNFRSF25, NCS1, INE1, ACSBG2, OBP2A,
HK3, PUM3, LHCGR, IFNA6, NPHS1, HTR1A, CHST8, TBC1D17, ACVR2B-AS1, FAM110D, AVP, FNDC11, CDC73, TIE1, ARR3, KIR2DL1, PGAP4, LILRA2, F2RL3, EFNB1, HSPG2, TAS2R7
